# CPC020 PC3 24H-BRD-K02562327-10.0

Organism: Homo sapiens
Source: Enrichr library LINCS L1000 Chem Pert
Set type: genes differentially expressed after treatment with a drug or compound
Resource: https://clue.io/

Up-regulated or higher (98):
- ADAR (adenosine deaminase RNA specific)
- ADH5 (alcohol dehydrogenase 5 (class III), chi polypeptide)
- AGRN (agrin)
- AKIRIN2-AS1
- AKR1C1 (aldo-keto reductase family 1 member C1)
- ALOX5AP (arachidonate 5-lipoxygenase activating protein)
- AMDHD2 (amidohydrolase domain containing 2)
- ANK1 (ankyrin 1)
- ANKRD12 (ankyrin repeat domain 12)
- ANXA11 (annexin A11)
- AP1M2 (adaptor related protein complex 1 subunit mu 2)
- APEH (acylaminoacyl-peptide hydrolase)
- APOE (apolipoprotein E)
- ARHGAP28 (Rho GTPase activating protein 28)
- ARID4A (AT-rich interaction domain 4A)
- ASB4 (ankyrin repeat and SOCS box containing 4)
- ATF1 (activating transcription factor 1)
- ATG9A (autophagy related 9A)
- ATP1A1 (ATPase Na+/K+ transporting subunit alpha 1)
- ATP2B1 (ATPase plasma membrane Ca2+ transporting 1)
- ATP2C1 (ATPase secretory pathway Ca2+ transporting 1)
- ATP6V1F (ATPase H+ transporting V1 subunit F)
- B3GALT2 (beta-1,3-galactosyltransferase 2)
- BAHCC1 (BAH domain and coiled-coil containing 1)
- BEX4 (brain expressed X-linked 4)
- BIN3-IT1 (BIN3 intronic transcript 1)
- BMP15 (bone morphogenetic protein 15)
- CA4 (carbonic anhydrase 4)
- CAPN9 (calpain 9)
- CASKIN2 (CASK interacting protein 2)
- CCDC144A (coiled-coil domain containing 144A)
- CCL5 (C-C motif chemokine ligand 5)
- CCNA2 (cyclin A2)
- CD1B (CD1b molecule)
- CD81 (CD81 molecule)
- CEBPD (CCAAT enhancer binding protein delta)
- CGREF1 (cell growth regulator with EF-hand domain 1)
- CLDN18 (claudin 18)
- CLDN7 (claudin 7)
- CLEC4A (C-type lectin domain family 4 member A)
- CLN3 (CLN3 lysosomal/endosomal transmembrane protein, battenin)
- CMAS (cytidine monophosphate N-acetylneuraminic acid synthetase)
- CORO1A (coronin 1A)
- CRADD (CARD and death domain containing adaptor protein)
- CRAT (carnitine O-acetyltransferase)
- CREB3L1 (cAMP responsive element binding protein 3 like 1)
- CRIM1 (cysteine rich transmembrane BMP regulator 1)
- CRTC3 (CREB regulated transcription coactivator 3)
- CRY2 (cryptochrome circadian regulator 2)
- CTRB2 (chymotrypsinogen B2)
- DAPK1 (death associated protein kinase 1)
- DCAF6 (DDB1 and CUL4 associated factor 6)
- DIPK2B (divergent protein kinase domain 2B)
- DKK3 (dickkopf Wnt signaling pathway inhibitor 3)
- DLEC1 (DLEC1 cilia and flagella associated protein)
- DNAI2 (dynein axonemal intermediate chain 2)
- DR1 (down-regulator of transcription 1)
- DRD1 (dopamine receptor D1)
- DUSP22 (dual specificity phosphatase 22)
- EHMT1 (euchromatic histone lysine methyltransferase 1)
- EI24 (EI24 autophagy associated transmembrane protein)
- EP300 (EP300 lysine acetyltransferase)
- EPS8 (EGFR pathway substrate 8, signaling adaptor)
- ETV2 (ETS variant transcription factor 2)
- GATA1 (GATA binding protein 1)
- GFAP (glial fibrillary acidic protein)
- GINS2 (GINS complex subunit 2)
- GNL3L (G protein nucleolar 3 like)
- GOLGA1 (golgin A1)
- H2BC8 (H2B clustered histone 8)
- HDAC6 (histone deacetylase 6)
- HEG1 (heart development protein with EGF like domains 1)
- HNRNPH3 (heterogeneous nuclear ribonucleoprotein H3)
- ITIH3 (inter-alpha-trypsin inhibitor heavy chain 3)
- ITSN1 (intersectin 1)
- KIF5C (kinesin family member 5C)
- KIRREL1 (kirre like nephrin family adhesion molecule 1)
- L1CAM (L1 cell adhesion molecule)
- LOC100507009
- LOX (lysyl oxidase)
- NEU2 (neuraminidase 2)
- NOS3 (nitric oxide synthase 3)
- NPBWR2 (neuropeptides B and W receptor 2)
- NPR2 (natriuretic peptide receptor 2)
- NPRL2 (NPR2 like, GATOR1 complex subunit)
- NR3C1 (nuclear receptor subfamily 3 group C member 1)
- NRSN2 (neurensin 2)
- OR2B2 (olfactory receptor family 2 subfamily B member 2)
- PLS1 (plastin 1)
- PMP22 (peripheral myelin protein 22)
- PTK2B (protein tyrosine kinase 2 beta)
- PTPRC (protein tyrosine phosphatase receptor type C)
- RFNG (RFNG O-fucosylpeptide 3-beta-N-acetylglucosaminyltransferase)
- RRAGA (Ras related GTP binding A)
- STK10 (serine/threonine kinase 10)
- UGT8 (UDP glycosyltransferase 8)
- USP22 (ubiquitin specific peptidase 22)
- VPS26C (VPS26 endosomal protein sorting factor C)

Down-regulated or lower (23):
AGXT, ASGR1, BCAT1, BRD4, CD7, CIAPIN1, CNOT4, CROCC, CYP1A1, DMAC2L, EED, F2R, FBN1, FGFR2, GGCX, HRH3, ITCH, MAPKBP1, NCK2, NIPSNAP2, PLEKHM1, S100A13, TFB2M
